# breast cancer DOID-1612 human GSE9574 sample 448

Organism: Homo sapiens
Source: Enrichr library Disease Perturbations from GEO
Set type: genes differentially expressed in disease samples or models against controls
Resource: http://www.ncbi.nlm.nih.gov/geo/

Up-regulated or higher (344):
A2M, ABAT, ABCD3, ACADVL, ACTA2, ACTB, ACTG1, ACTR3, ADAR, AGO2, AGR2, AKR7A2, ALCAM, ALDH9A1, ANKS1A, ANP32B, ANXA8, AP3S1, ARHGDIB, ARHGEF6, ARID5B, ARL8B, ARMCX6, ASAH1, ATP1A1,
ATP5F1A, ATRAID, AUTS2, AZGP1, BANP, BCL6, BEX3, BHLHE41, BIRC2, BMI1, BTN3A2, C14orf132, C3, C5orf15, CAP1, CBX3, CCNG2, CCT3, CCT4, CD81, CDIPT, CEBPB, CEP15, CHST15, CLNS1A,
CLTC, CNDP2, COL4A5, COX7A2, COX8A, CROCCP2, CROT, CSN1S1, CSN3, CSNK1D, CSTA, CUTA, CYAT1, DBI, DDIT4, DENND2B, DENR, DHCR24, DHRS2, DLG5, DNAJC12, DSP, ECHDC2, EEF1G, EFHD1,
EIF3L, EIF4A2, ELOVL5, EMP2, ENOSF1, ERBB4, ERH, ESR1, FAM111A, FAM8A1, FAU, FBXO9, FBXW12, FDFT1, FMOD, FNBP1L, FNBP4, FOXO3, FYCO1, GABARAP, GABARAPL2, GATA3, GGA1, GGNBP2, GLUL,
GSTM3, GTF2IP1, GUSB, H2AC6, H2BC12, H3P6, HAUS2, HECTD4, HERC2P9, HLA-A, HLA-DRB1, HLA-DRB5, HMGB1, HOXA9, HOXC6, IARS1, IDH1, IGLL3P, IGLV1-44, IMPDH2, INPP1, INPP5F, IRS1, IST1, ITGAV,
ITM2B, JADE1, JAK1, JPT2, JTB, KCTD7, KHDC4, KLHDC2, KRT15, LAMP1, LAMP2, LBH, LIPA, LOC100272216, LOC728825, LRIG1, LRPAP1, LRRFIP1, LTA4H, LUC7L2, LUC7L3, MAGED2, MAOB, METTL3, MGP,
MICU2, MKNK2, MLPH, MMP7, MORF4L2, MPHOSPH6, MRTFB, MSL1, MSRB2, MT1E, MTHFD2, MTMR4, MXI1, MYB, MYBPC1, MYH11, MYLK, MYO5C, N4BP2L2, NARS1, NAXD, NBPF15, NCOA4, NDRG1, NDUFB2,
NDUFB8, NDUFC2, NEMF, NGRN, NINL, NISCH, NOP53, NOTCH2NLA, NPIPA1, NPIPB5, NUCKS1, NUCLEOLIN, NUP133, NUP43, OAZ1, OFD1, P4HB, PACSIN2, PANK2, PARK7, PCMT1, PDE4C, PDGFD, PDLIM1, PDZK1,
PEBP1, PEG3, PGAM1, PGM1, PHF11, PIK3R1, PIP, PKD1P1, PMP22, PNISR, PPM1B, PPP2R2A, PPP3CB, PPT1, PRDX1, PRPF19, PRR11, PRR5-ARHGAP8, PSMB5, PSMD14, PTGES3, RAB13, RAB1A, RAB5IF, RABGAP1,
RBM39, RBM4, RBM5, REEP5, RHOT1, RNASE4, RPL10A, RPL13, RPL15, RPL17, RPL22, RPL23A, RPL28, RPL31, RPL34, RPL35, RPL36AL, RPL5, RPL6, RPL7A, RPL8, RPLP1, RPS13, RPS14, RPS14P3,
RPS15, RPS16, RPS17, RPS18, RPS19, RPS2, RPS20, RPS21, RPS23, RPS26, RPS27, RPS28, RPS29, RPS6, RPS9, RSRP1, RTRAF, SAA2, SCPEP1, SCUBE2, SEC11A, SEC61B, SELENOP, SEPHS2, SERP1,
SESN1, SH3BP4, SHC1, SHTN1, SIDT2, SLC25A6, SLC38A1, SLC39A6, SLC46A3, SLK, SLTM, SNRPD3, SNRPG, SNX3, SOCS2, SORL1, SPCS1, SPG11, SQOR, SRP14, SRSF11, SRSF5, STARD7, STAT6, STC1,
STC2, SUMO2, TBC1D4, TBC1D9, TBCA, TM2D3, TMA7, TMBIM6, TMED9, TMEM258, TMT1A, TNN, TOMM6, TOMM7, TPBG, TPM1, TSC22D3, TSPAN8, TSTD2, TUT7, UBA52, UBB, UBE4A, UBR4, UQCR10,
USP48, USP7, VAPA, VAV3, VCAM1, VDAC3, VPS35, WDR6, WDR83OS, WIF1, WLS, XBP1, XPO1, ZBTB20, ZFYVE16, ZNF146, ZNF160, ZNF611, ZNF721

Down-regulated or lower (256):
ADAMTS1, ADI1, AHNAK, ALDH1A3, ALG6, AMIGO2, ANXA1, ANXA5, APOD, APP, ARF4, ARF6, ARHGAP29, ARL4A, ARL6IP5, ATF3, ATP1B1, ATP1B3, ATP5F1C, ATP5PB, ATP9A, B2M, BACE2, BAMBI, BBOX1,
BHLHE40, BLVRA, BTF3, BTG2, CADPS2, CALM2, CANX, CCN1, CCN2, CCNL1, CD24, CD63, CDC42SE1, CDK2AP1, CIRBP, CNBP, CTSO, CX3CR1, CXADR, CXCL12, CXCL2, CXCR4, CYP1B1, DCLK1, DCN,
DDX17, DLK1, DNAJC24, DNTTIP2, DSG2, DUSP1, DUSP2, EEF1A1, EEF1B2, EEF2, EGF, EGR1, EGR2, EGR3, EIF1, EIF3CL, EIF3E, EIF3H, EIF4A1, ELF5, ENAH, ENC1, EPCAM, FAM171A1, FAM3C,
FARP1, FAT1, FOS, FOSB, FOXC1, FSTL1, FTH1, FZD7, GABRP, GALNT1, GAPDH, GEM, GNAS, GOLGA8B, GSTA4, GUCY1A1, H2BC21, H3-3B, HADHB, HLA-C, HMGN1, HNRNPA1L2, HNRNPA1P10, HNRNPA2B1, HSP90AA1,
HSPA1A, HSPA8, HSPH1, ID2B, ID4, IER2, IER3, IFITM3, IGHG2, IGKC, INSR, ITGBL1, JUN, JUND, KIT, KLF10, KLF11, KLF4, KRT14, KRT17, KRT6B, LALBA, LAPTM4A, LAPTM4B, LDHA,
LDHB, LEPROT, LGALS3, LHFPL2, LMBRD1, LOC652493, LTF, LTN1, LYZ, MAFF, MAPK1IP1L, MAPRE1, MCCC2, MCL1, MIR1244-3, MIR21, MORF4L1, MXRA7, NACA, NAV2, NFE2L2, NFIL3, NPM1, NR4A2, OAT,
ODC1, OPHN1, OPRPN, OXTR, PABPC1, PDIA6, PELI1, PITPNB, POLR2B, PPA1, PPIA, PROM1, PSAP, PTP4A1, PTPRO, R3HDM2, RAB11FIP1, RAB5A, RASA1, RBBP7, RBBP8, RGCC, RGS1, RGS2, RHOB,
RLIM, RNF13, ROPN1B, RPL10, RPL11, RPL12, RPL13A, RPL13AP6, RPL24, RPL27, RPL30, RPL37, RPL37A, RPL38, RPL39, RPL4, RPL41, RPLP0, RPS24, RPS4X, RPS7, RTN3, SARAF, SAV1, SCAF8,
SCGB2A2, SDCBP, SEH1L, SET, SFN, SGK1, SIK1, SINHCAF, SLC25A3, SLC25A36, SLC25A5, SLC30A1, SLC38A2, SLC6A14, SLPI, SNHG32, SNRPE, SOSTDC1, SOX9, SPARC, SPARCL1, SPRY1, SPRY2, STRAP, SYNM,
TACSTD2, TCIM, TCN1, TCTN2, TDRD12, TFAP2C, TFF1, TM4SF1, TM9SF2, TMED10, TOB1, TOMM20, TPT1, TRIB1, TRIM2, TRIM37, TRPS1, TSC22D1, TSPYL4, TUBA1A, TUBA1B, TUBA1C, TYW2, UBC, VIM,
YPEL5, YTHDF1, YWHAZ, ZC3H4, ZFP36, ZFP36L2

Study: GSE9574
